Organism: Homo sapiens
Source: Harmonizome dataset NIBR DRUG-seq U2OS MoA Box Gene Expression Profiles
Set type: drug perturbation
Association: gene-drug perturbation associations by differential expression of gene following drug perturbation
Measurement: gene expression by RNA-seq

Increased expression (128):
- MT2A (metallothionein 2A)
- CDC20 (cell division cycle 20)
- TIMP1 (TIMP metallopeptidase inhibitor 1)
- UPP1 (uridine phosphorylase 1)
- TGM2 (transglutaminase 2)
- VGF (VGF nerve growth factor inducible)
- SQSTM1 (sequestosome 1)
- TPST1 (tyrosylprotein sulfotransferase 1)
- AIMP2 (aminoacyl tRNA synthetase complex interacting multifunctional protein 2)
- GDF15 (growth differentiation factor 15)
- GLRX (glutaredoxin)
- CCL3 (C-C motif chemokine ligand 3)
- NOP16 (NOP16 nucleolar protein)
- NEDD4L (NEDD4 like E3 ubiquitin protein ligase)
- CEBPB (CCAAT enhancer binding protein beta)
- SNRPD2 (small nuclear ribonucleoprotein D2 polypeptide)
- AVPI1 (arginine vasopressin induced 1)
- ITM2C (integral membrane protein 2C)
- PHLDA2 (pleckstrin homology like domain family A member 2)
- PFDN2 (prefoldin subunit 2)
- CCNB1 (cyclin B1)
- STX3 (syntaxin 3)
- EPHA2 (EPH receptor A2)
- KRT18 (keratin 18)
- SPNS1 (SPNS lysolipid transporter 1, lysophospholipid)
- RNASE7 (ribonuclease A family member 7)
- FTH1 (ferritin heavy chain 1)
- EMC3 (ER membrane protein complex subunit 3)
- FOSL1 (FOS like 1, AP-1 transcription factor subunit)
- SLC20A1 (solute carrier family 20 member 1)
- CTTN (cortactin)
- PPP1R15A (protein phosphatase 1 regulatory subunit 15A)
- BEST1 (bestrophin 1)
- CSTB (cystatin B)
- MMP1 (matrix metallopeptidase 1)
- DDIT3 (DNA damage inducible transcript 3)
- DCDC2C (doublecortin domain containing 2C)
- EBNA1BP2 (EBNA1 binding protein 2)
- TMBIM6 (transmembrane BAX inhibitor motif containing 6)
- PSMB7 (proteasome 20S subunit beta 7)
- LAMA1 (laminin subunit alpha 1)
- SSR3 (signal sequence receptor subunit 3)
- GNPDA1 (glucosamine-6-phosphate deaminase 1)
- NANS (N-acetylneuraminate synthase)
- MT1E (metallothionein 1E)
- SF3B6 (splicing factor 3b subunit 6)
- ZNF114 (zinc finger protein 114)
- FDPS (farnesyl diphosphate synthase)
- PTRH2 (peptidyl-tRNA hydrolase 2)
- TACC1 (transforming acidic coiled-coil containing protein 1)
- UNC13A (unc-13 homolog A)
- RPL37 (ribosomal protein L37)
- RHOF (ras homolog family member F, filopodia associated)
- TRIML2 (tripartite motif family like 2)
- EGFL7 (EGF like domain multiple 7)
- MRPS17 (mitochondrial ribosomal protein S17)
- RBM6 (RNA binding motif protein 6)
- CD63 (CD63 molecule)
- GMNN (geminin DNA replication inhibitor)
- RAC2 (Rac family small GTPase 2)
- ATP6V0B (ATPase H+ transporting V0 subunit b)
- NIBAN2 (niban apoptosis regulator 2)
- ANTXR2 (ANTXR cell adhesion molecule 2)
- PLLP (plasmolipin)
- LPXN (leupaxin)
- MMP3 (matrix metallopeptidase 3)
- GGT1 (gamma-glutamyltransferase 1)
- SEPTIN9 (septin 9)
- TMEM171 (transmembrane protein 171)
- BTG1 (BTG anti-proliferation factor 1)
- ITGA2 (integrin subunit alpha 2)
- SCG5 (secretogranin V)
- FOSB (FosB proto-oncogene, AP-1 transcription factor subunit)
- DERL1 (derlin 1)
- NPIPB5 (nuclear pore complex interacting protein family member B5)
- VEGFA (vascular endothelial growth factor A)
- NUPR1 (nuclear protein 1, transcriptional regulator)
- SYTL3 (synaptotagmin like 3)
- NPC2 (NPC intracellular cholesterol transporter 2)
- JMJD6 (jumonji domain containing 6, arginine demethylase and lysine hydroxylase)
- CAMK2N1 (calcium/calmodulin dependent protein kinase II inhibitor 1)
- IMP4 (IMP U3 small nucleolar ribonucleoprotein 4)
- XAGE1A (X antigen family member 1A)
- PLAU (plasminogen activator, urokinase)
- HES7 (hes family bHLH transcription factor 7)
- SAA2 (serum amyloid A2)
- RNF145 (ring finger protein 145)
- CSF2 (colony stimulating factor 2)
- PINLYP (phospholipase A2 inhibitor and LY6/PLAUR domain containing)
- CKS2 (CDC28 protein kinase regulatory subunit 2)
- RPS2 (ribosomal protein S2)
- CD44 (CD44 molecule (IN blood group))
- TNFAIP3 (TNF alpha induced protein 3)
- TTC9B (tetratricopeptide repeat domain 9B)
- IRAK1 (interleukin 1 receptor associated kinase 1)
- MAFF (MAF bZIP transcription factor F)
- EMP1 (epithelial membrane protein 1)
- KIFC3 (kinesin family member C3)
- CHMP2A (charged multivesicular body protein 2A)
- TRIB3 (tribbles pseudokinase 3)
- TRIB1 (tribbles pseudokinase 1)
- DUSP5 (dual specificity phosphatase 5)
- CWF19L1 (CWF19 like cell cycle control factor 1)
- POLR1D (RNA polymerase I and III subunit D)
- RPL31 (ribosomal protein L31)
- GPR137B (G protein-coupled receptor 137B)
- KISS1 (KiSS-1 metastasis suppressor)
- FDFT1 (farnesyl-diphosphate farnesyltransferase 1)
- NOTCH2 (notch receptor 2)
- ADRM1 (ADRM1 26S proteasome ubiquitin receptor)
- ZFP36L1 (ZFP36 like 1 zinc finger CCCH-type)
- FMNL1 (formin like 1)
- SH2B3 (SH2B adaptor protein 3)
- SLIRP (SRA stem-loop interacting RNA binding protein)
- MSX1 (msh homeobox 1)
- MGLL (monoglyceride lipase)
- PMAIP1 (phorbol-12-myristate-13-acetate-induced protein 1)
- KIAA1549L (KIAA1549 like)
- INO80C (INO80 complex subunit C)
- SLC38A1 (solute carrier family 38 member 1)
- FAM177B (family with sequence similarity 177 member B)
- CACNA2D4 (calcium voltage-gated channel auxiliary subunit alpha2delta 4)
- ZNF296 (zinc finger protein 296)
- NME1 (NME/NM23 nucleoside diphosphate kinase 1)
- SLC39A13 (solute carrier family 39 member 13)
- EXTL3 (exostosin like glycosyltransferase 3)
- TM4SF19 (transmembrane 4 L six family member 19)
- DCAF13 (DDB1 and CUL4 associated factor 13)

Decreased expression (1172):
CPA4 EDN2 DCXR JPT1 RRM2 DHRS2 CLPTM1L CXCL14 MAGED1 NREP TPM1 PACSIN3 E2F1 ANXA6 IDH2 NXN CLU BRK1 WFS1 CRABP2 PCLO CNN1 TMEM37 FAM111A USP39
TUBB BIN1 PLCXD1 RMI2 CALD1 COQ9 SSC4D SFXN1 NMT2 MATR3 CARHSP1 PDLIM1 DDX41 FXYD6-FXYD2 HNRNPD ACKR3 TMSB4X HDLBP CD320 CRYAB MCM6 JADE1 TOP2A TMSB15B MICALL2
TUBGCP2 TGFB2 KRT80 RAB43 MED25 FIS1 UCP2 RUNX1 PFDN1 GLIPR2 NOL12 CBX5 DSN1 S100PBP FOXS1 CENPM HYAL2 KANK2 MICOS13 THOP1 NAT14 CYB5A ASL CCNQ ANXA8L1
OLFML3 SLC2A4RG TP53I3 FZD2 UNG ZNF581 MCM3 BNIP3L NDUFS2 PRAG1 CBY1 MAB21L4 PCLAF MCM4 CXXC5 TAGLN CSDC2 COL16A1 TMEM106C HSD17B4 LRIG1 FSTL1 MAPK7 ARPIN-AP3S2 TCP11L1
KLHDC3 THY1 TRIR SPPL2A CHST12 UGP2 WWC2 MFAP2 CTNNAL1 ROGDI SDF4 RASA4B TPGS1 NF2 MANF SEMA3B RIPOR2 EEF1A2 IVNS1ABP WDR76 DEXI GSTM4 ZDHHC12 SERPING1 LOXL4
PRPF4 PTMA WNT11 IMPA2 ID1 CHMP1B CIRBP SENP3 PTOV1 RHBDD3 SMAD6 GINS1 UBL7 SOX4 TUBG1 PKNOX1 COX7B OXA1L GMPR2 PDXK HRCT1 RFC5 ISCA2 EDIL3 MTA3
FAM120AOS RECQL4 SMIM29 NPPB RBM4 MCM7 TIA1 IST1 NES EID2B SDC3 CHMP1A DTYMK RNF187 CLSPN NIPSNAP1 SDC2 PTPN14 ARL6IP1 CEBPZOS PTPRA JUND RTL8A STX5 CHURC1-FNTB
CBX2 GOLM1 MYO1E POLA2 MPHOSPH9 UBXN6 ARFGAP3 KDELR1 CKB CSKMT TXNL1 C1orf198 PARVB DHRS11 MCM10 CCT7 ZRANB1 DUSP28 AHNAK2 CSRP1 CDKN2C ANAPC11 CHAF1A ARHGAP35 MAP1B
RABL6 MPC2 BMP4 PLK2 FSTL3 FOXJ2 MAGED4B CTXN1 VEZF1 SMC1A SIVA1 PPP1R9B CSK UQCRHL C1QTNF2 COX7A2 NUAK1 PLEKHG3 CBR1 BOK FBXO5 CERK GSN CNOT11 PTRHD1
EDC4 PRKDC MYBL2 ELFN1 ASH2L PCBP4 CLDN4 GLI2 TUBA4A TMEM132A NECAP2 EMP2 PFKL KIAA0930 FEN1 MYL6 FAHD2B SH3BP5 DNAJB2 SNRPG SERPINE1 STRA6 TCEAL2 SSH3 UQCC1
SMARCA4 CYP26B1 CFL2 SLC39A11 EI24 UXT HYLS1 RCE1 GTPBP3 WNT6 EEPD1 BSG TEDC2 PNMA6A TP53I11 GINS2 RNF8 AK1 UNC45A IGFBP5 SAC3D1 MYDGF ALDH3B1 GPRIN1 GPC4
GPC1 ZFAND2B FAM20B GDF11 TBC1D20 MYH9 WDR41 CALM2 CDK4 RFC2 ASS1 SPAG5 SF3B5 NNT NEURL1B MTHFD2 TFDP1 PPP1R11 AKR7A2 HEMK1 ZNF32 SRRM5 SNX5 MIEF2 SEC22C
DYNC1H1 TK1 MIOS HIF1AN DLST NUP160 SCRIB GPS2 URGCP-MRPS24 MCM5 P4HA2 MAP4K4 SNTA1 P4HTM PI4KB FOXN3 HAPLN1 SUPT16H SV2A LOC112694756 FOXM1 TNNI3 AOPEP PTGR1 POLR3H
ATL3 MUSK ZXDB ZNF487 IFI27L1 CCDC3 VPS33B HDAC11 KIF20B CKAP4 BCAS4 NEDD8 CDC25C MESD TUFT1 ALPK2 PIGC SNRPN B4GAT1 MAN1B1 TAFA5 VPS51 RPL13A MPP2 BANF1
TM2D3 NFIA MRPL14 RPS4X FBXO44 RIMS3 SYNPO RPL5 MRGBP POLR1A CDC25A GADD45B PHPT1 CPNE1 ZNF766 GFER CENPX LMCD1 PMF1-BGLAP C8orf88 SMG1 EEF1A1 CREB3L4 BEX3 REXO2
SGCE FOXP1 SP3 GEMIN4 HMX2 UNC119B MXD3 PRDX2 C1orf53 SLC22A17 TMSB15C CRIP2 ASPSCR1 PIKFYVE NCAPH2 DCAF11 CREB3L1 SNRNP25 SPACA6 PPM1G GP6 JOSD2 CMC4 POLR2E PGM1
DCBLD1 PLEKHG2 ANP32E CYTH2 TNFRSF12A RAB34 MLXIPL NPPC UCK1 HOXA10 POLR3K AKR1B1 ETHE1 CHMP4B RGCC FXN SMIM19 PCED1A DDAH2 TUBA1C TGFBI PALM UBE2D4 NIPA1 SFR1
PPP4R3B NCBP1 MICALL1 DTX2 MBTPS1 CDK10 ZW10 SLC12A4 STUB1 DRAP1 CNPY4 HIBADH ALAD SPRYD4 NADSYN1 SERPINH1 ZNF326 AK5 YPEL1 EPHB6 ZNF574 TP53INP2 SND1 COL1A1 DEPP1
ZKSCAN2 NUP214 SRD5A1 CDC25B LIN9 TMEM184B PHGDH CYTL1 AIFM2 GINS3 DDX39A UBE2C CMTR1 PUSL1 NCOA5 UQCR11 TMEM11 CMBL CHD3 CLSTN3 GPX1 TYW3 HIGD1A KCNH3 RBM3
TCF7L1 ATP5MC1 EIF2AK1 HMBS JUP RNF213 SPEG RNF220 RUSC1 PSEN1 VPS25 SLC10A3 ZCCHC24 NAP1L1 LOXL1 LARP6 HAUS4 THG1L LONP1 PPM1D C1QTNF12 CCNE1 MAGEA1 MED12 PYM1
ARHGEF17 GABARAP RAB6A ASMTL KCTD15 SARS2 HMGB2 JMJD4 MXD4 STMN1 DERA VAMP5 PPIL2 SSRP1 RAB7B SYT17 LTA4H COPZ2 ERG28 NAA40 MTG2 INTS9 PDZD2 B3GAT3 TTYH3
NHSL2 DPEP3 IER5 TRADD FGF23 MPP7 TKFC HOOK2 MRPS11 EEF2 RAB33B SRR ADIPOR1 MISP TREX1 TEX264 MINDY4 SMC5 UBE2L6 ERI3 MED27 MAPKAPK5 LAMA5 B4GALNT4 DHRS1
ARHGEF40 BAHD1 RBL1 CCDC137 PSMB5 ARL4C AP2M1 SEPTIN6 XRCC5 FASTK PAFAH1B3 TBP HSPBP1 WNT5A MVP ACYP1 ATF7IP SMG9 PSIP1 CCDC80 E2F2 SIL1 APOBEC3B TSPAN6 SDSL
RDH10 TMPRSS3 TIMM44 HEMK2 FANCA TPR DNAJC9 DCTN1 ZC3H7B TLCD3A TYK2 SEC61A2 FOXO6 PGLS CHST6 DDX50 ABHD12 LPGAT1 PRMT1 RBM4B DERPC PKN1 NUDT16L1 CDIPT SMCO4
VPS72 DNMT1 CSTF2T PRPF8 TSSC4 WTIP PPP2R2D SRSF5 NCAPH CHST14 PRMT5 P3H3 LYPD6 MAGOHB PDLIM2 RPS3 ZNF33A DEF8 ZKSCAN1 ZNF404 NOMO1 ESYT1 TPI1 SELENOO RABGGTA
MDP1 JMJD8 CDC45 INPP5J OST4 GSTT2 CMAS CHD4 PARP14 EIF4G1 ZNF608 TMEM98 SPARC DUSP8 ATP5PD TBC1D22A SLC44A2 CDK5RAP2 NAA38 DHRS13 LONP2 RPS16 HMG20B NELFE TNRC6B
STRN PPP6R3 NEDD9 AVEN ING5 REV1 NUBP2 PSPC1 RWDD2B TOP3A DEGS1 PMM1 KRT17 SLC12A7 TUBD1 TRAF4 LMAN2L HELZ RAI1 MBOAT2 LPCAT3 SLC35E2B STK39 NUDCD3 PDZD11
SKA1 TP53BP2 ZNF90 LRRN1 HNRNPAB GTPBP2 OTULINL GPS1 SLC25A11 MXRA8 ARVCF C1GALT1 ZNF599 SCRN2 EPHB3 NELFA BABAM2 ZNF580 COPS7A SUMO2 UBR7 OGDH RAB40C EIF4G2 TUT4
PITPNB RANBP2 HMGCL PCK2 PYGO2 MRPS34 DEPDC5 CCDC167 MIB2 RTL10 ACADS ALKBH4 DIAPH1 CHAF1B MYRF ABHD17B FES RING1 SETD1A PPIE APBB1 PXMP2 GSDMD RPS10 COMMD4
ENTPD4 SYCE1L GTF3A ANXA2 CNPPD1 ZNF627 TSTD1 ELAC1 CDK11B IQSEC1 RFXANK SDR39U1 PLAC9 DDB2 NDUFA2 KCNJ3 STK32C GSTZ1 NLRX1 ACACA LDLRAD4 SENP2 LEMD2 ZNHIT1 SCAF4
ADAMTS15 PJA1 SRSF9 SSBP3 NFS1 RPGRIP1L PAPSS1 BDH1 NDUFAF8 NAGLU IQSEC2 RPS8 ARHGEF10L IVD FAF1 SELENOH RRM2B TRAIP TLCD5 ADD3 KIF4A YWHAQ COX8A DCPH1 NDN
ZXDA ANTKMT PARP6 PRKAG1 NUTF2 MMS19 AUTS2 MRPL30 NXT1 FDXR KHSRP DBNL GAREM2 CHCHD3 AP2A1 SLC25A15 MLLT1 INO80E TFAM PMEPA1 FCGRT RAD54L RAB26 DUT MRPL17
RBP1 ZNF7 CDC6 METRN KLHL20 WDR13 RAB15 IGF1R ADGRG1 ZBTB20 CSRP2 VPS26C MIEN1 ZNF74 FHL2 DGCR8 DHDDS PARK7 MRPL38 CSRNP2 MTMR2 FSD1 ASRGL1 CPSF2 QSOX2
ZNF467 DOK4 AURKC GPAT4 C17orf58 TPGS2 MYO10 PRDX3 CDK6 TUBB2B KDM1A STAG2 HOMER2 RAB32 LGALS1 UBR5 WDR45 ESCO2 RRM1 ENO1 CCS CCNF DOK1 SMARCAD1 SOCS1
PBX3 FBXW7 LMNB2 EFNA4 SMDT1 IFT38 RNF139 MAGED2 C1orf21 TBC1D25 GNB4 SLC2A11 ARHGAP10 BCL7C UQCRC2 MDK ARL3 DDX52 KRT81 MAGEB2 STX2 UBE2M NSD3 MYADM CDK13
PPOX TM9SF4 BTBD3 RETREG3 MTUS1 TIPE1 RNPEP TRPT1 HCFC1R1 TACR1 XPC MEAF6 TRIO MRPS27 INTS7 TOMM34 CASTOR1 GUCY1A2 SYDE1 RTCB ZNF549 TYMS CMC1 BORCS8 SEPTIN3
TSPYL2 AMMECR1L BMP7 CCDC34 SLC27A5 KPNA6 PMVK AIFM1 HERPUD2 CTSL ERCC6L KCNK6 MMP24 CARD10 COX14 PGAM4 DLGAP3 CD151 ALG10B TNNC1 ABCC3 YWHAH MPPE1 BAZ1B PARD6G
PNMA1 ABCA13 FST IPO13 CHKB HDAC6 LRRC41 CERS2 TAF15 RBBP8 GLO1 TRPC4AP ZNF250 HOMER1 ABHD11 CEP192 ZNF749 ERV3-1 CALM3 HBEGF LCTL MFAP1 GANAB TARBP2 PPP6C
COLGALT1 THEM6 SCGB1D1 STIM1 POLD2 PIGX PEX16 MAGEF1 TTC9 SPECC1L PLCE1 SLC39A10 LGI2 LAMTOR4 PITX1 FBN2 SDHA ANKRD49 DDTL MTMR10 SLC29A4 ZNF251 SLX1B C12orf57 CPPED1
C1RL SMOX NCOA6 GASK1B SYTL4 RPUSD1 GPR162 SULT1A4 DHRS7 SHB CCDC85B CUL1 KDM2B C19orf81 PDHX SMYD5 MYH10 WDR18 RTN1 FKBP1B WBP1 DCTN5 BCL2L13 P3H2 KRT8
STOML1 CCND3 ZNF738 SDHAF3 PBX1 SGSM3 CCDC142 MEIS1 PIANP UBE2F ELOVL6 CDK14 HSPA1A GPRC5A IFT52 RBFOX2 SVIP RHBDF1 DHX38 GNAL TRIM16 ARF5 SENP1 TBL3 NOL10
FAM156B CLN5 SEPTIN7 RPL3 WASF1 GGTLC2 FAAP24 NPLOC4 MELK NOL3 EMB PNO1 UTRN RHOBTB3 GPC2 FBXO2 ACCS MOV10 EPHX1 TBCD CLUH IGSF9 CDCA5 BOLA1 SSU72
EFEMP1 PRR12 ARHGEF39 PLEKHA2 YJU2 RPL7 PYCR3 NECAB3 EIPR1 EPC1 DCTN2 SLBP TCF19 PTMS ROCK2 ELAVL1 SNN SART3 MN1 ORC5 TEF BUD31 KIAA1958 TBCB MIB1
CLDND2 TWF2 GDPD5 CALR SRXN1 DAPK3 AACS DEAF1 PBRM1 COX18 S1PR3 CTIF SRD5A3 ITFG2 SLC30A9 POLGARF SLC40A1 WNT9A ESD CDR2 ADCY6 TANC1 CAPN5 RHOB ILF3
NDST1 MAPK1IP1L WWOX TIMP3 EIF4A2 YPEL2 SAP30L CMTM8 SCYL3 AMFR FLNC ASF1B RAD50 SIRT2 PIGU ZNF189 PAXX NIT1 LYPD1 PYROXD2 APBB3 DSTYK C15orf40 CTDSPL ZNF839
SPSB4 MKRN1 ACSF3 TRNAU1AP ALKBH3 CAMK2B SLC30A5 METTL1 FAM110A ITPKA AGGF1 CCNDBP1 TMEM50B TMEM255A CYB5D2 RBL2 SLC33A2 OGDHL AP3S2 CCT8 PRSS16 SNX4 MYL9 PGRMC2 HGSNAT
COX15 IFNGR1 CHCHD5 ATP6AP1 CSDE1 TRAPPC2L DIPK1A RAD51D CD70 GAPDH RPS5 SIK3 DUSP16 SLC25A1 TTC21B TOR2A PIGW MUS81 NDUFB11 MCC CENPS-CORT CDKAL1

Set: BC-13-OQ01_10uM
Dose=10uM, Ispinesib, Kinesin-Like Spindle Protein KIF11 (KSP, Eg5) Inhibitors;Antimitotic Drugs targeting KIF11 (Novartis, 6851740)
Link: https://pubchem.ncbi.nlm.nih.gov/compound/6851740
